Set: Taf4b KO mouse GSE15228 sample 2699
Species: Mus musculus
Database: Enrichr library Gene Perturbations from GEO
Study: GSE15228
Set type: genes differentially expressed after knockdown, knockout, mutation or overexpression of the named gene
Resource: http://www.ncbi.nlm.nih.gov/geo/

Up-regulated or higher (251):
6820431F20Rik, Abca1, Acaa2, Acsbg1, Acta2, Actb, Actg1, Actn4, Adh1, Aebp1, Akr1cl, Aldh1a1, Aldh1a2, Aldh2, Anxa2, Anxa3, Anxa5, Aplp2, Apoe, Arrdc3, Asah1, Aspn, Atp5f1d, Atp5if1, Atp6-ps,
Axl, AY036118, B2m, Bgn, Bpifb4, Bzw1, C3, Ca3, Calm3, Ccdc80, Ccl21f, Ccni, Cd34, Cd81, Cdh11, Cfh, Cited2, Clk1, Clu, Col1a2, Col3a1, Col6a1, Cpe, Cped1, Crip2,
Csrp1, Cst3, Ctdsp2, Ctsd, Ctsf, Ctss, Ctsz, Cyb5r3, Cyp11a1, Cyp17a1, Cyp2s1, Dcn, Ddit4l, Ddx5, Dhrs3, Dstn, Eef2, Eif4a2, Elovl5, Elovl6, Emp3, Ephx1, Fads1, Fads2, Fcgrt,
Fdx1, Flna, Foxl2os, Fth1, Fxyd1, Gas6, Gata4, Gdpd2, Glul, Gm2a, Gm5424, Gm5589, Gpam, Gpc4, Grb14, Grn, Gsn, Gstm1, Gstm2, Gtf2a1, H1f0, H2-Q7, H3f3b, Hacd3, Hadh,
Hadhb, Heph, Hmgcs1, Hmgcs2, Hnrnpk, Hsd17b11, Hsd3b1, Id2, Idh1, Idh3b, Ifitm1, Ifitm3, Igfbp5, Igfbp7, Islr, Isyna1, Itga6, Itih5, Itm2a, Itm2b, Kctd14, Kitl, Klhl24, Krt19, Lamb1,
Lamp2, Laptm4a, Lgals1, Lgals3bp, Lum, Ly6e, Lyz2, Malat1, Mark1, Matn2, Me2, Mfge8, Mgarp, Mgst1, Mmp2, Msn, mt-Co2, Mt1, Mt2, Psap, Myl6, Myl9, Ndrg2, Npr1, Nr0b1,
Nr2f2, Ogn, Olfml3, Ovgp1, Padi6, Pam, Pbx1, Pcolce, Pcp4l1, Pdgfc, Pdgfra, Peg10, Pla2g1b, Plau, Plin2, Prelid1, Prkar2b, Prss35, Cap1, Prxl2a, Ptprd, Qsox1, Rab31, Rack1, Rasd1,
Rbmx, Rbp1, Reck, Rerg, Rmnd5b, Rmrp, Rn18s, Rn28s1, Rn7sk, Rnu2-10, Rny3, Rpl10, Rpl18a, Rpl21, Rpl24, Rplp0, Rps18, Rs5-8s1, Rsrp1, S100a10, Sc5d, Scarb1, Scd1, Scpep1, Sdc4,
Serinc3, Serinc5, Serpina5, Serping1, Sesn3, Sh3bgrl, Slc38a3, Slc40a1, Smad3, Smoc1, Smoc2, Snord57, Soat1, Sox4, Sparc, Sparcl1, Spint2, Spock2, Sqstm1, Srsf5, Syne2, Tapbp, Tcaf1, Me1, Tcf21,
Thbs1, Thbs4, Timp2, Timp3, Tmem100, Tmem176b, Tmem59, Tmem86a, Tmt1a3, Tpm1, Tpm4, Trib2, Trp53inp1, Tspan3, Tuba1a, Txnip, Ubc, Uba52, Upk1b, Upk3b, Vim, Vldlr, Wsb1, Wt1, Xist,
Zp2

Down-regulated or lower (349):
1700018B24Rik, 6430706D22Rik, A730008H23Rik, Accsl, Aif1l, Ak2, Akr1b1, Amd2, Amh, Ank3, Apoa4, Ar, Arf4, Arhgap28, Arhgap31, Arhgdia, Atic, Atp2a2, Atp5f1a, Atp5mc2, Atp5mc3, Atrnl1, AU015836, Bcat1, Bcl2l10,
Bex3, Bex4, Bmp15, Bmpr2, Bub1, Bub1b, C87414, C87977, Cables1, Cacybp, Calr, Cand1, Ccnb1, Ccnd2, Cct6a, Cct8, Cdc25a, Cdc42se2, Cdca5, Cdca7, Cdk6, Cds1, Cenpn, Cers6, Chek1,
Cndp2, Cnmd, Cnot3, Cpa1, Cpeb1, Cphx1, Creld2, Cse1l, Ctsl, Cyb5a, Cyfip2, Ddi2, Ddx1, Ddx18, Ddx6, Derl3, Dnajc3, Dnmt1, Dock4, Dtx2, Dusp7, Dynll1, Dynlrb1, Eif2b1, Eif2s1,
Eif6, Elmod2, Elof1, Eno1, Eno1b, Ermp1, Esr2, Esrp1, Ext1, Ezh2, Fam13a, Fam78a, Fam98a, Fbxw13, Fbxw15, Fbxw18, Fbxw20, Fbxw28, Fkbp5, Foxo1, Fscn1, Fshr, Fst, Ftdc2, Fxr1,
G6pdx, Gatad2b, Gfpt2, Gja1, Gm16367, Gm1965, Gm6682, Gm6793, Grhpr, Gspt1, H1f5, H1f8, H2ac1, H2ac10, H2ac23, H2ac7, H2az1, H2bc23, H2bc6, H2bc7, H3c10, H4c4, Hdlbp, Hells, HIST1H2AP,
Hnrnpa3, Hnrnpab, Hnrnpd, Hnrnpu, Hpgd, Hsd17b1, Hsp90aa1, Hsp90b1, Hspa5, Hspd1, Hspe1, Hsph1, Htra1, Hyou1, Igf2bp2, Inha, Inhbb, Ipo8, Itga2, Itgav, Jak1, Jam2, Jpt2, Kazald1, Kbtbd7,
Kif23, Kit, Klhdc2, Kpna2, Ldha, Lig1, Lman1, Lrp1, Lrrc59, Lsm12, Lsm3, Lsm4, Mad2l1, Magoh, Mamld1, Manf, Map1b, Mapre1, Marchf6, Mcm2, Mcm3, Mcm4, Mcm5, Mcm6, Mdm4,
Mest, Mex3c, Mif, Mki67, Mospd1, Mras, Mthfd1, Mtmr14, Mtmr4, Mycl, Myo10, Myo1e, Naa50, Nap1l5, Ncapg, Nell1, Nlrp14, Nlrp4g, Nlrp5, Nlrp9b, Nlrp9c, Nobox, Nop10, Nr5a2, Oaf,
Oas1e, Obox2, Obox5, Omt2b, Oog4, Oosp3, Orc5, Oser1, Ost4, P4hb, Pabpc4, Paip1, Park7, Parl, Parp12, Pclaf, Pcna, Pdia4, Pdia6, Pdlim1, Pecr, Pgk1, Phex, Phf5a, Pla2g4a,
Pla2g4c, Plagl1, Plat, Plk1, Plp1, Pls1, Pold2, Poldip3, Ppa1, Pramel25, Pramel48, Pramel52-ps, Pramel55, Prps2, Psenen, Psma2, Psmd1, Ptbp3, Ptges, RAB1, Racgap1, Ralbp1, Ran, Ranbp1, Rars1,
Rasl10a, Rbm3, Rbm38, Rdh10, Rfpl4, Rhpn2, Rimklb, Riok1, Rnf19a, Rnf19b, Rpl32l, Rpn1, Rps6ka2, Rrm1, Rsl1d1, Sdc1, Sdf2l1, Sec61a1, Sel1l3, Sema3g, Serp1, Serpinb6a, Serpine2, Sfpq, Slbp,
Slc25a13, Slc26a7, Slc38a2, Slc38a5, Slc39a10, Slc45a3, Slc6a15, Slc6a6, Slc6a9, Slc7a6, Smagp, Smc4, Smim14, Snord14d, Snrpd1, Snrpd3, Snu13, Spats2, Spcs2, Spry4, Srm, Srp54a, Srsf3, Ssr2, Stab1,
Stip1, Stmn1, Stom, Ston2, Strn, Stt3a, Sub1, Surf4, Taf9b, Tbc1d14, Tbca, Tceal9, Tcl1, Tcl1b1, Tdrd12, Tdrd5, Tenm4, Tent4a, Tent5c, Tex15, Tex30, Tle6, Tmem209, Tmem39a, Tnks,
Tnpo1, Tra2b, Tram1, Trim8, Trip12, Trpc6, Tshz1, Tuba1b, Tuba1c, Tubb4b, Tut4, Ubap2, Ube2d3, Ube2q2l, Ube2s, Uchl1, Ucp2, Uhrf1, Utp4, Wdr76, Wee2, Ywhae, Zfp277, Znrf1
